Set: Cefsulodin
Species: Homo sapiens
Database: Enrichr library LINCS L1000 Chem Pert Consensus Sigs
Set type: genes differentially expressed after treatment with a drug or compound
Resource: https://maayanlab.cloud/sigcom-lincs/#/Download

Up-regulated or higher (246):
GUCY1A1 COL10A1 CYFIP2 ZDHHC11 PWP1 TUBA1A ARHGEF10 JMJD6 ATP8A1 HIVEP1 SCD5 SLC22A2 PDK3 GJA1 CD200 LILRA4 TMEM14A PERP CELSR1 DKK2 BHMT CYB561 HSPE1 ABCG1 GBA3
ECI2 CST7 BASP1 TIMM9 CRIP1 INHBA ASPN ARG1 CIT IRF7 MYCBP TESC AGTR1 FGL2 SUGCT CSRP2 HPGD CHAC1 POSTN ZIC1 LAMP5 PDLIM2 EXPH5 IFIT1 CDK6
ANOS1 GAL ZNF586 MTHFD1 COTL1 CPB1 ZBTB11 RGCC NEDD9 CDK2AP1 RET OSBPL8 CALU LGALS2 CLIC3 SIK1 MX1 WEE1 AQP3 ACLY ZNF264 ZNF83 GLT8D1 MARCKSL1 HOXC10
F12 PTGER4 CDC42EP3 CFAP20 PDZK1 BBOX1 NR4A3 AKT1 ABCA2 TMEM176B GALNT14 FLRT3 MARCKS PLEKHA5 ZNF274 NOX4 RGS1 TAC1 GALC AUTS2 HNRNPH3 DPYS CXCL14 COL11A1 DDAH1
FSD1 CRABP2 CDH2 IFI44L SCO2 RAB40B COX5A METTL9 ABHD2 CDH1 SPINK2 IL2RG ITGAM SV2C EPYC SLC17A3 SLC2A2 GNAS AHNAK2 IFI44 DCUN1D4 POLR1D PRUNE2 CANT1 SPATS2L
NPY TFF1 CX3CR1 ZNF587 UBE2S CNIH1 ADCY7 RSAD2 PCP4 PLEKHM1 SOX11 ENPP1 RABGAP1L DEGS1 IMPA2 CETN2 NEFM HSPA2 CDH11 RRS1 TSPYL4 LRRC15 LXN TAGLN TMEM131L
MAP7 MSMB CYTL1 NVL NPTX2 VNN1 RGS4 CYP4A11 COL1A1 CXCL10 ZSCAN18 ZNF331 PPP2R5E TOX IVNS1ABP OAS1 LOX SIVA1 RPS4Y1 CXCL9 MYH10 FMO1 NDEL1 EML1 MLPH
CSK BCOR TPPP3 KLF4 RGS10 SF3B5 PLXNC1 RHOH ZMYM2 TAF7 KDM5D MRPS16 DCLK1 TCTA TYROBP FCER1A HSD17B6 LRRC17 PPP1R15A KLHDC2 MBP AOC1 RHOB INPP5F ALOX5AP
RYBP LGALS3BP FBN2 PCYOX1L MRPS30 FLG SIRT3 CD69 ZNF211 CHMP2A LRP2 MFAP3L FBP1 DUSP1 GPI CDH6 TBC1D31 SCARB2 TIMP3 KLF10 NETO2 ATP7A ALDH8A1 HEY1 OLFML2A
POLG2 ZNF329 FAP SCGB2A2 P4HA1 NPR3 COL2A1 ADAM28 SMURF2 RCN2 CBLB TMEM260 CD8A ISG15 THBS2 CCDC6 FBXO21 CD36 BDNF SGK1 IER5

Down-regulated or lower (247):
C7, ASPH, NR2F2, CHN1, MAPK13, PLP1, LTBP3, ZBTB16, GYG2, TRIM2, DIRAS3, TIMP4, MERTK, PRDX2, IL33, RELB, RTN3, AKR1C2, AGR2, TNFAIP2, ADIPOQ, CYB5B, F13A1, EPS8, INSR,
GBP2, TXNDC9, MAFB, MKNK1, MAP2K2, MT1G, RARRES1, DHRS2, CAV2, PLTP, CTSZ, TNFRSF17, RBM34, STEAP1, IL1R1, PCDH9, SERPINA3, FXR1, LITAF, GOLGA8A, ACKR1, NINJ1, CFD, LTF, MGP,
ADAMTS1, SOD2, KRT17, DYNC1I1, SPTBN1, CLDN5, CXCL6, SLC43A3, DMBT1, LAMB3, CCL8, NELL2, MT1F, GSTM3, CERK, SLC5A6, PEG3, CXCL8, MT2A, AKR1C1, DMD, TMEM100, GRB7, RBM3, GSTZ1,
HNMT, TRIB2, DLST, GPNMB, GNA11, MMP12, SLC6A14, SST, ADAMDEC1, KYNU, CNOT4, KRT18, SDC2, CHI3L1, COQ8A, PARM1, TBX3, TFPI, LEP, MT1X, FABP4, EIF5B, FADS3, OSMR, OPTN,
MLXIP, VAMP8, TGFBR3, VWF, CNN3, CBX6, CES1, FUCA1, CAV1, BHLHE41, COL15A1, CDC42, LCN2, F3, MAOA, CD59, HLA-DQA1, MT1H, REG3A, GABRP, CYP1B1, OSR2, NR3C1, MMP10, DPT,
LYVE1, APOD, IGF1, MT1HL1, C3, EXOSC4, MYO5C, CCL18, AKR1B1, CSGALNACT1, CA8, ALDH1A1, SNX13, KIF5C, EREG, IFITM2, EMP3, CCDC69, CIDEC, ABCG2, SFRP1, GSDME, TP63, KRT15, FHL2,
MT1M, CDCP1, PACSIN3, SERPINF1, CRYBG1, WNT5A, PCSK5, BCAP29, SPINK1, DLK1, GSTT1, MOXD1, PLCB1, PI3, PSMC3, ROPN1B, JAK1, VTCN1, ALDH1A3, NUPR1, EMP1, CHRDL1, CRYBG3, PLIN1, PAEP,
MMD, RAMP1, PIK3CA, CD209, PTGES, CD40, YWHAB, MECOM, S100A9, ATXN1, GRAMD2B, AK4, SLC24A3, C1S, CSRP1, TPST1, PPP1R1A, COL4A5, COX7A1, LMO4, MAGEA6, NPC2, KRT19, SELENBP1, NACC2,
LHFPL6, CASP10, PRSS21, DEPP1, GABRE, MYH11, MMP7, TNFAIP8, CCL20, PLOD2, SMYD2, APOBEC3B, RGL1, OLFM4, IARS2, C1R, LGALS3, CDC25B, MICB, S100A11, CCDC92, CHI3L2, SOAT1, WTAP, TCIM,
CLCA4, TMBIM1, DNASE2, SYNM, TF, SELENOP, IFITM1, GPRC5B, MCAM, SC5D, STXBP2, CPM, IFNGR1, CXCL5, CFI, RAB13, DMXL2, AKR1B10, EIF2S3, VWA5A, SMAD1, MAGEA3
